# LJP009 A375 24H-BI-2536-3.33

Organism: Homo sapiens
Source: Enrichr library LINCS L1000 Chem Pert
Set type: genes differentially expressed after treatment with a drug or compound
Resource: https://clue.io/

Up-regulated or higher (74):
- ABCC6 (ATP binding cassette subfamily C member 6)
- ACAT2 (acetyl-CoA acetyltransferase 2)
- ADIRF (adipogenesis regulatory factor)
- AGA (aspartylglucosaminidase)
- AHR (aryl hydrocarbon receptor)
- ANKMY2 (ankyrin repeat and MYND domain containing 2)
- ANOS1 (anosmin 1)
- BGN (biglycan)
- BZW2 (basic leucine zipper and W2 domains 2)
- C3 (complement C3)
- CASP7 (caspase 7)
- CCPG1 (cell cycle progression 1)
- CD81 (CD81 molecule)
- CDKN2C (cyclin dependent kinase inhibitor 2C)
- CETN2 (centrin 2)
- CMAHP (cytidine monophospho-N-acetylneuraminic acid hydroxylase, pseudogene)
- COLEC12 (collectin subfamily member 12)
- CYP51A1 (cytochrome P450 family 51 subfamily A member 1)
- DHCR24 (24-dehydrocholesterol reductase)
- DHCR7 (7-dehydrocholesterol reductase)
- DHRS2 (dehydrogenase/reductase 2)
- DMTF1 (cyclin D binding myb like transcription factor 1)
- DYNLT3 (dynein light chain Tctex-type 3)
- EIF5A (eukaryotic translation initiation factor 5A)
- FABP5 (fatty acid binding protein 5)
- FABP7 (fatty acid binding protein 7)
- FADS1 (fatty acid desaturase 1)
- FDPS (farnesyl diphosphate synthase)
- FN1 (fibronectin 1)
- GALC (galactosylceramidase)
- GSPT2 (G1 to S phase transition 2)
- GSTA4 (glutathione S-transferase alpha 4)
- HLA-DPA1 (major histocompatibility complex, class II, DP alpha 1)
- HLA-DQA1 (major histocompatibility complex, class II, DQ alpha 1)
- HMGCR (3-hydroxy-3-methylglutaryl-CoA reductase)
- HMGCS1 (3-hydroxy-3-methylglutaryl-CoA synthase 1)
- HOPX (HOP homeobox)
- HSPB8 (heat shock protein family B (small) member 8)
- HTATIP2 (HIV-1 Tat interactive protein 2)
- IDH1 (isocitrate dehydrogenase (NADP(+)) 1)
- IDI1 (isopentenyl-diphosphate delta isomerase 1)
- INSIG1 (insulin induced gene 1)
- KCNJ16 (potassium inwardly rectifying channel subfamily J member 16)
- LGALS3 (galectin 3)
- LXN (latexin)
- MAOA (monoamine oxidase A)
- ME1 (malic enzyme 1)
- MSMO1 (methylsterol monooxygenase 1)
- NSDHL (NAD(P) dependent 3-beta-hydroxysteroid dehydrogenase NSDHL)
- ORAI3 (ORAI calcium release-activated calcium modulator 3)
- PLA2G2A (phospholipase A2 group IIA)
- RBKS (ribokinase)
- RETREG1 (reticulophagy regulator 1)
- RGS5 (regulator of G protein signaling 5)
- RHOV (ras homolog family member V)
- RNASET2 (ribonuclease T2)
- SC5D (sterol-C5-desaturase)
- SCD (stearoyl-CoA desaturase)
- SCPEP1 (serine carboxypeptidase 1)
- SFN (stratifin)
- SLC15A2 (solute carrier family 15 member 2)
- SMYD3 (SET and MYND domain containing 3)
- SQLE (squalene epoxidase)
- SRI (sorcin)
- SYBU (syntabulin)
- TAPBPL (TAP binding protein like)
- TMEM135 (transmembrane protein 135)
- TMT1A (thiol methyltransferase 1A)
- TSPAN13 (tetraspanin 13)
- TXNIP (thioredoxin interacting protein)
- UCHL1 (ubiquitin C-terminal hydrolase L1)
- WDR45 (WD repeat domain 45)
- WFDC2 (WAP four-disulfide core domain 2)
- XIST (X inactive specific transcript)

Down-regulated or lower (33):
- ACTN1 (actinin alpha 1)
- ALDOB (aldolase, fructose-bisphosphate B)
- AUTS2 (activator of transcription and developmental regulator AUTS2)
- BPHL (biphenyl hydrolase like)
- BTG3 (BTG anti-proliferation factor 3)
- CALD1 (caldesmon 1)
- CEACAM1 (CEA cell adhesion molecule 1)
- CLPX (caseinolytic mitochondrial matrix peptidase chaperone subunit X)
- COL6A1 (collagen type VI alpha 1 chain)
- DEK (DEK proto-oncogene)
- DLK1 (delta like non-canonical Notch ligand 1)
- ELANE (elastase, neutrophil expressed)
- EPHA3 (EPH receptor A3)
- FST (follistatin)
- GMDS (GDP-mannose 4,6-dehydratase)
- HSPA6 (heat shock protein family A (Hsp70) member 6)
- IGFBP2 (insulin like growth factor binding protein 2)
- ISG15 (ISG15 ubiquitin like modifier)
- MARCKS (myristoylated alanine rich protein kinase C substrate)
- MX1 (MX dynamin like GTPase 1)
- MX2 (MX dynamin like GTPase 2)
- MYRF (myelin regulatory factor)
- NRGN (neurogranin)
- ODC1 (ornithine decarboxylase 1)
- PAWR (pro-apoptotic WT1 regulator)
- PCK1 (phosphoenolpyruvate carboxykinase 1)
- SLC5A6 (solute carrier family 5 member 6)
- TACC1 (transforming acidic coiled-coil containing protein 1)
- TOX3 (TOX high mobility group box family member 3)
- TSPAN4 (tetraspanin 4)
- U2AF1 (U2 small nuclear RNA auxiliary factor 1)
- WT1 (WT1 transcription factor)
- YME1L1 (YME1 like 1 ATPase)
